# Il3Rα-High Precursors Mφ Oc GSE65996 1

Organism: Homo sapiens
Source: Enrichr library RNAseq Automatic GEO Signatures Human
Set type: genes differentially expressed between conditions of a GEO RNA-seq study

Up-regulated or higher (250):
ABHD15, ABR, ACY3, ADGRE5, ADGRG5, AKR1B1, ALDH2, ALOX5AP, ANXA2, ANXA5, AP1S2, APAF1, APOBR, ARHGAP27, ARHGAP30, ARHGEF40, ARL4C, ARPC1B, ASGR2, AURKB, B3GNT7, B4GALT1, BASP1, BCL6, BLNK,
BLOC1S1, BMF, C12orf75, CACNA2D3, CALHM2, CAPG, CAPN2, CCDC50, CCDC88B, CCND3, CD22, CD300C, CD300LB, CD68, CD74, CD86, CDC25B, CDKN2D, CFP, CIITA, CLEC10A, CNPY3, COL8A2, CORO1A, COTL1,
CRIP1, CSF1R, CST3, CSTA, CTSH, CTSZ, CUX2, CXCR4, CYBA, CYBB, CYP2S1, CYRIA, CYRIB, CYTH4, DAB2, DAPP1, DBI, DBNL, DPYSL2, DTX4, E2F2, EFHD2, EIF4A3, ERP29, FAM20C,
FBLN2, FBP1, FBXO5, FCER1A, FCER1G, FGD2, FGL2, FGR, FHIP1A, GAA, GABARAP, GGA2, GMIP, GPR160, GPR183, GPX1, GRN, GSN, HCK, HCLS1, HEXB, HIP1, HIVEP3, HLA-DMA, HLA-DMB,
HLA-DOA, HLA-DPA1, HLA-DPB1, HLA-DRA, HLA-DRB1, HVCN1, IFI30, IGFLR1, IL10RA, IL13RA1, IL16, IL17RA, IL1RN, IL3RA, IRF8, ITGA7, ITGAL, ITGAX, ITGB2, ITGB7, ITPRIP, JAML, KCNA5, KCNC3, KCNE5,
KCTD12, KIAA0930, KIF17, LAT2, LGALS1, LILRA1, LILRA2, LILRB1, LILRB4, LPXN, LRP1, LRRC25, LSP1, LY86, LYZ, MAPKAPK2, MEF2D, MFSD2A, MICAL1, MPEG1, MS4A7, MTMR11, MTMR14, MVP, MYL12A,
MYO1F, NAGA, NAPSB, NCF2, NDRG1, NDRG2, NIBAN3, NKG7, NLRP3, NOD2, NRM, OSCAR, OTULINL, PAK1, PALD1, PIK3AP1, PIK3CD, PIK3R5, PLB1, PLD4, PLEC, PLEKHA6, PLEKHG2, PLEKHO1, PLK1,
PLP2, PLXNB2, PPM1J, PPP1R16B, PPP1R18, PREX1, PRKCD, PTPRE, PTPRJ, PTPRS, RAB11FIP1, RAB31, RASGRP4, RASSF2, RASSF4, RGS19, RHBDF2, RNASE6, RNH1, RNPEP, RPS6KA4, S100A10, SAMHD1, SASH3, SCPEP1,
SEL1L3, SEMA4A, SEPTIN9, SERTAD3, SFMBT2, SH2B3, SH2D3C, SH3BP1, SH3KBP1, SHANK1, SHCBP1, SHD, SIGLEC14, SIGLEC6, SLAMF7, SLC12A9, SLC1A4, SLC2A4RG, SLC8A1, SNN, SNRNP25, SPI1, SPIB, SPNS3, SRGAP2,
SRGAP2C, ST14, SULF2, TCF19, TFEB, TGFBI, TIMP2, TLDC2, TMSB10, TMSB4X, TNFAIP2, TNFRSF1B, TNFSF13, TP53I11, TTYH2, TYROBP, UBE2C, UGCG, UNC119, UNC93B1, UVRAG, VASH1, VAV2, VSIR, WDFY4

Down-regulated or lower (250):
ABCA13, ABCB1, ABLIM1, ABO, AC255361.1, ACP6, ACSM3, ACSS1, ADAMTS14, ADAMTS3, ADD2, ADGRG1, AGPAT4, AIF1L, AKR1C1, AKR1C3, ALDH1A1, ALDH5A1, ANGPT1, ANK1, ANKRD27, ANKRD28, APOC1, APOE, ARHGAP22,
ARHGEF12, ARVCF, ATP6V0A1, ATP7B, AVP, BSPRY, C3orf80, CABLES1, CACNA1C, CACNB2, CALN1, CAPRIN2, CASP3, CAVIN1, CCND2, CD34, CD82, CDC42BPA, CDH1, CDK6, CFH, CH17-64J14.4, CHRM3, CLIP4, CMBL,
CNRIP1, COL5A1, COL6A5, CRACD, CRHBP, CYTL1, DAG1, DBN1, DEPTOR, DNAJC6, DNASE2, DPPA4, DSG2, ECE1, EGFEM1P, EGFL7, EHD2, ELN, ELOVL6, EPCAM, EPOR, ERG, F2R, FAM117A, FAM124B,
FAM171A1, FAM178B, FAM89A, FBN1, FGD5, FHL2, FKBP4, FN3K, FOXO1, GAD1, GATA1, GATA3, GBGT1, GFI1B, GMPR, GOLGA2P7, GRB10, GRIK5, GRTP1, HDAC7, HIP1R, HLF, HMGA2, HOOK1, HOPX,
HTR1F, ICAM4, IGF1R, IL12RB2, INPP4B, ITGA6, ITGA9, ITGB4, JMY, KANK1, KCNH2, KDM5B, KEL, KIF13A, KLF1, L3HYPDH, LAPTM4B, LDB1, LEF1, LRP6, MAP7, MCTP2, MECOM, MEIS1, MEST,
MEX3A, MFSD2B, MICAL3, MINPP1, MLLT3, MMP2, MMRN1, MSI2, MSRB3, MTSS1, MUC1, MYB, MYC, MYCN, MYCT1, MYH10, MYO5C, NECAB1, NECTIN1, NEDD4L, NEO1, NFIA, NFIX, NLRC3, NMNAT3,
NMU, NPR3, NR1D2, NT5M, NUDT4, OBSCN, OPTN, OR2W3, P3H3, PALS2, PCYT1B, PDZD2, PDZD8, PEAR1, PGAP4, PIP5K1B, PITPNM2, PKLR, PLEKHG1, PNMT, PPFIBP1, PRKCQ, PRKG2, PROM1, QSOX2,
RCL1, REXO2, RHOBTB3, RIMKLB, RIPOR3, ROBO4, RYK, RYR3, SEC14L2, SEMA4C, SERPINE2, SKAP1, SLC12A6, SLC22A23, SLC25A27, SLC26A2, SLC39A3, SLC39A8, SLC40A1, SLC41A1, SLC48A1, SLC8A3, SMIM10, SOCS2, SPINK2,
SPTA1, SPTBN2, SSBP3, ST3GAL1, ST6GALNAC1, STAT5A, STON2, STXBP1, SYNGAP1, SYNJ2, SYTL4, TAFA2, TAL1, TCF7L2, TESPA1, TFDP2, TFR2, TFRC, TGM2, TMEM150C, TMEM163, TMEM220, TMEM64, TNFRSF25, TP53INP1,
TPM1, TRIB2, TRIM58, TRO, TSC22D1, TTC7B, TXNRD3, UBASH3A, UBXN10, VPS37B, VWA2, WWC3, XK, YBX2, YES1, ZFP36L1, ZFPM1, ZKSCAN1, ZMYND8, ZNF121, ZNF33B, ZNF385D, ZNF507, ZNF521, ZNRF1

Study: GSE65996
